Gene list: SA-424755
Species: Homo sapiens
Database: Enrichr library LINCS L1000 Chem Pert Consensus Sigs
Set type: genes differentially expressed after treatment with a drug or compound
Resource: https://maayanlab.cloud/sigcom-lincs/#/Download

Up-regulated or higher (249):
ABCC4, ABLIM1, ADAM28, ADGRG2, ADIRF, AEBP1, AFP, AGTR1, AHNAK2, AHSG, ANK2, ANO1, APOA2, AQP3, ASNS, ASPN, AUTS2, BCR, BGN, BPHL, BTBD3, C1R, C1S, CASP2, CCN3,
CCND2, CD248, CD37, CD55, CDC20, CDH1, CDH11, CDKN2A, CHAC1, CLDN10, CLEC3B, COCH, COL10A1, COL11A1, COL14A1, COL15A1, COL21A1, COL3A1, COL6A2, COL6A3, COMP, COMT, COX7A1, CRCT1, CRIP1,
CRIP2, CRISP3, CSNK1E, CSRP2, CTSK, CTSV, CXCL12, CYB5R3, DAAM1, DCN, DDX3Y, DKK1, DKK3, DLC1, DPT, DPYSL2, DSP, ECM1, ECM2, EDNRA, EGFL6, EHF, EIF1AY, ELN, EML1,
EMP1, EPCAM, EPHA3, EPHX1, EPHX3, EPYC, ESRP1, F3, FABP5, FBLN1, FBLN2, FBLN5, FGFR3, FLG, FMOD, FRZB, FST, GABRP, GAS6, GJA1, GNAS, GPC3, GPM6B, GPSM2, GSTT1,
HDAC9, HGF, HMGCS1, HPGD, HPGDS, HSPA2, IFI6, IGFBP6, IL1RN, ISLR, ITGA6, KDM5D, KRT13, KRT16, KRT19, KRT5, L1TD1, LAD1, LBH, LDB2, LGR5, LIN28A, LRIG1, LRRC15, LSM5,
LTBP4, LUM, LXN, MAL, MAP7, MAST4, MECOM, MFAP4, MFAP5, MID1IP1, MMP11, MMP7, MOXD1, MSLN, MUC16, MUC5B, MXRA5, MYO1B, NCOA2, NDE1, NET1, NFATC3, NLRP2, NOTCH3, NUTF2,
ODC1, OGN, OLFML1, OLFML2B, OLFML3, OMD, OSR2, P2RY14, PAMR1, PCBP1, PCOLCE, PCOLCE2, PDGFRA, PDGFRB, PDLIM2, PDZRN3, PERP, PHF10, PHLDA1, PI3, PID1, PITPNB, PKP1, PLA2G15, PLBD1,
PLEKHA5, PLS3, PLSCR3, PLXNB2, PMEL, PODXL, PPL, PPP1R3C, PRDX2, PRELP, PRKCI, PRR5, PTCH1, PTGIS, PTK6, PTPN13, R3HDM4, RAB25, RAMP1, RCAN2, RGCC, RGS16, RPS26, RPS4Y1, RRS1,
S100A2, S100A7, SCEL, SCGB2A1, SDCBP, SEMA3A, SERPINB2, SERPINB9, SERPINF1, SFRP1, SFRP4, SH3BGRL3, SH3YL1, SIGMAR1, SLC2A3, SLC30A1, SLIT3, SOX9, SPATS2L, SPRY1, ST13, STAT3, STXBP2, STXBP6, TACSTD2,
TCEA1, TFPI2, TGFBR3, THBS2, THY1, TIMP3, TMEM204, TMEM47, TNFRSF11B, TPPP3, TPSAB1, TPSB2, TSKU, TSPAN8, TUBB2A, TXLNA, TYRP1, UBE2C, UPK1B, USP9Y, XRCC6, YWHAH, ZBTB16, ZSCAN18

Down-regulated or lower (246):
ABCG2, ACP2, ACSF2, ADAMDEC1, ADAT1, ADCY9, ADORA2B, AIM2, AKAP12, ALDH7A1, AMIGO2, ANXA6, APPBP2, ARHGAP29, ARPP19, ATXN1, BASP1, BEX1, BMP4, CA11, CA12, CA2, CAPG, CASP10, CAV1,
CAV2, CBX1, CCL18, CCL5, CD177, CD1D, CD22, CD38, CDA, CDC42EP3, CDCA4, CDS1, CHI3L1, CHI3L2, CHST2, CLCA1, CLCA4, CLIC2, COG2, CORO1C, COTL1, CPS1, CSRP1, CTSG, CTSL,
CUX1, CXCL13, CXCL9, DEFA4, DENND1A, DHRS9, DLD, DMXL2, DNAJC7, DPYD, DSE, EDN3, EFNA1, EFNB3, EGF, EIF4G1, ELANE, EMP3, ENC1, ENO2, FABP1, FAM114A1, FBXL5, FHL1, FNBP1,
FNBP1L, FOXE1, FSD1, FUT8, FZD2, GALNT10, GBP1, GBP2, GCLM, GFRA1, GLIPR1, GLRX, GNAL, GNB5, GOLM1, GRAMD1C, GRAMD2B, GRN, GSDME, GSTM3, GUCA2A, GZMA, HLA-DOB, HMGCS2, HP,
HSD17B10, HSD17B6, HSPA13, IDH2, IFI30, IGSF1, IL6ST, ISG15, ISG20, ITGA3, ITGAE, ITPR1, KCNJ16, KCNMB1, KLF7, KRT20, KYNU, LGALS1, LGALS2, LGMN, LIMA1, LOXL2, LRIF1, LRP2, LRP4,
LTF, LY96, LYST, MAGEA3, MAGEA6, MAGED2, MAOA, MAOB, MAPT, MCTP1, MCUB, MDFIC, MEP1A, MNDA, MS4A1, MS4A12, MS4A3, MSN, MSRB1, MT1E, MXI1, MYCBP2, MYL6B, NACC2, NAV3,
NCAM1, NELL2, NFIL3, NHERF1, NINJ1, NKG7, NTRK2, OXTR, P2RX4, PAFAH1B3, PALLD, PAN2, PCLO, PCP4, PDE8B, PDK4, PDLIM3, PDZK1, PHLPP2, PIP, PLA2G2A, PLAC8, PLAT, PLEK, PLEKHF2,
PLOD2, POU2AF1, PRKACB, PRKCA, PRPF4, PSAP, PTPRE, PXMP2, RAB4A, RAD23B, RASGRP1, RASSF4, RBBP8, RBKS, REEP1, RETREG1, RNASE2, RNASE3, RPA3, RPL26L1, S100A9, SACS, SCPEP1, SEL1L3, SEMA4A,
SEMA6A, SERPINA3, SH3GL3, SIDT2, SIGLEC15, SLC26A2, SLC26A3, SLC2A5, SLC35E2B, SLC38A1, SLC4A4, SLC75A1, SMC1A, SNX10, SPATS2, SRGN, SSX1, STX12, SULT1A1, SULT1A2, SULT1B1, SUPT4H1, TARP, TBC1D9, TBC1D9B,
TCEAL2, TDRD7, TENT5C, TG, TLK2, TLR4, TMCO1, TMEM106C, TMEM14A, TNFRSF17, TNFSF10, TNIK, TRAPPC3, TSPAN5, TTC39A, UBE3B, UGT2B17, ZBTB18, ZBTB38, ZG16, ZNF12
